Organism: Homo sapiens
Source: Harmonizome dataset NIBR DRUG-seq U2OS MoA Box Gene Expression Profiles
Set type: drug perturbation
Association: gene-drug perturbation associations by differential expression of gene following drug perturbation
Measurement: gene expression by RNA-seq

Increased expression (1):
PPDPF

Gene set: BE-79-PQ70_1uM
Dose=1uM, 1-[3-Amino-6-(3,4,5-Trimethoxyphenyl)pyrazin-2-Yl]piperidine-4-Carboxylic Acid, NEK2 gene inhibitor targeting NEK2 (Novartis, 46926535)
Link: https://pubchem.ncbi.nlm.nih.gov/compound/46926535
